# BRD-K43002773_GDC-0068_MCF7_24_h_1.11_um

Organism: Homo sapiens
Source: Harmonizome dataset LINCS L1000 CMAP Signatures of Differentially Expressed Genes for Small Molecules
Set type: small molecule perturbation
Association: gene-small molecule associations by differential expression of gene following small molecule perturbation
Measurement: gene expression by L1000 assay

Increased expression (41):
- MARCKS (myristoylated alanine rich protein kinase C substrate)
- AXIN1 (axin 1)
- RIN2 (Ras and Rab interactor 2)
- ABAT (4-aminobutyrate aminotransferase)
- PRKCA (protein kinase C alpha)
- MYC (MYC proto-oncogene, bHLH transcription factor)
- RBM47 (RNA binding motif protein 47)
- THBS1 (thrombospondin 1)
- CRISP3 (cysteine rich secretory protein 3)
- ZFP36L1 (ZFP36 like 1 zinc finger CCCH-type)
- DDX3Y (DEAD-box helicase 3 Y-linked)
- CLGN (calmegin)
- AGR2 (anterior gradient 2, protein disulphide isomerase family member)
- SLC2A10 (solute carrier family 2 member 10)
- ZNF185 (zinc finger protein 185 with LIM domain)
- GPR137B (G protein-coupled receptor 137B)
- SYNJ2 (synaptojanin 2)
- HLA-DRA (major histocompatibility complex, class II, DR alpha)
- RPS4Y1 (ribosomal protein S4 Y-linked 1)
- TSPAN4 (tetraspanin 4)
- EPS8 (EGFR pathway substrate 8, signaling adaptor)
- MARCKSL1 (MARCKS like 1)
- PAPSS2 (3'-phosphoadenosine 5'-phosphosulfate synthase 2)
- IL1R1 (interleukin 1 receptor type 1)
- HNMT (histamine N-methyltransferase)
- FOXO4 (forkhead box O4)
- MAP7 (microtubule associated protein 7)
- SMAD3 (SMAD family member 3)
- DDB2 (damage specific DNA binding protein 2)
- VCAM1 (vascular cell adhesion molecule 1)
- NRIP1 (nuclear receptor interacting protein 1)
- CADM1 (cell adhesion molecule 1)
- NSG1 (neuronal vesicle trafficking associated 1)
- ST6GALNAC2 (ST6 N-acetylgalactosaminide alpha-2,6-sialyltransferase 2)
- TSPAN12 (tetraspanin 12)
- IGFBP7 (insulin like growth factor binding protein 7)
- GSTM3 (glutathione S-transferase mu 3)
- COCH (cochlin)
- MMP7 (matrix metallopeptidase 7)
- CRYL1 (crystallin lambda 1)
- ERBB3 (erb-b2 receptor tyrosine kinase 3)

Decreased expression (23):
MECOM FHL1 WDR7 CHI3L1 FOXJ3 CRELD2 PIN1 LMO4 FABP7 G0S2 PDIA3 ZNF395 VDAC1 STK17A 1060P11.3 HSP90B1 NRN1 SERPINA1 MMP1 CSTA SACM1L TAGLN2 FBLN1
